Trim33 knockdown mouse GSE32903 sample 2035
Mus musculus, Enrichr library Gene Perturbations from GEO

Study: GSE32903
Set type: genes differentially expressed after knockdown, knockout, mutation or overexpression of the named gene
Resource: http://www.ncbi.nlm.nih.gov/geo/

Up-regulated or higher (321):
1700009J07Rik, 1700018A14Rik, 1700020G03Rik, 1700025K04Rik, 1700042O10Rik, 1700049E17Rik2, 1700063H04Rik, 1700091H14Rik, 1700094J05Rik, 1700095J03Rik, 1700109K24Rik, 1700116B05Rik, 1700123O21Rik, 1810007D17Rik, 2010106E10Rik, 2200002D01Rik, 2410003I16Rik, 2410024F20Rik, 2510016G02RIK, 2610300M13Rik, 2700012I20Rik, 2810038L03Rik, 2810428J06Rik, 2900064B18Rik, 2900076A13Rik,
2900092C05Rik, 4921507G05Rik, 4930414F18Rik, 4930471E19Rik, 4930519D14Rik, 4930519F16Rik, 4930526H09Rik, 4933422A05Rik, 4933427E11Rik, 4933429H19Rik, 4933432I03Rik, 4933436F18Rik, 4933440K10Rik, 4933440N22Rik, 5430416G10Rik, 8430428J23Rik, 9630002A11Rik, A130071D04Rik, A530053G22Rik, A930002H02Rik, Aadac, Aass, AB124611, Abca16, Abcc2,
Abo, Acoxl, Adgrd1, Adgrg6, AF251705, Afg2b, Ahnak, AI839979, Aire, Akr1b8, Akr1c12, Akr1c13, Akr1c18, Akr1c21, Aldh1l2, Amtn, Ankrd22, Ano4, Anxa10, Aox3, Aox4, Arg1, Arid5a, Arsj, Asap3,
Asb14, Asb9, Atf3, AU015791, AU020096, AU021880, AW046457, BC028777, BC034090, BC040756, BC147527, Bcl2l15, Best2, Bmp8a, C130073F10Rik, C1ra, C430039J16Rik, C76662, C77815, C79122, C85319, C87312, C87977, Cabp4, Calcoco2,
Calhm5, Carlr, Ccdc63, Ccn6, Ccr7, Cd79b, Cdkl1, Ceacam20, Cela3b, Cerkl, Ces1c, Cfap46, Cfhr1, Chac1, Chadl, Clec10a, Clu, Cnih3, Cnr2, Col17a1, Colq, Corin, Crisp1, Csta2, Cts3,
Ctsk, Cwh43, Cyb5d2, Cyb5r2, Cyp2f2, Cyp2r1, Cyp3a16, D030018L15Rik, D12Ertd208e, D12Ertd247e, D2Ertd295e, D3Ertd508e, D430018E03Rik, D6Ertd234e, D8Ertd124e, D8Ertd572e, Dagla, Dapl1, Defb8, Dmp1, Dnmt3l, Dpep3, E330020D12Rik, E330022O07, Ear1,
Elmod1, Enox1, Fam181b, Fam43b, Fbln5, Fbp2, Fbxw13, Fbxw27, Fcgr3, Fetub, Fgf2, Fibcd1, Flt3, Folh1, Fstl5, Fundc2b, Fxyd7, Gadd45g, Gata5os, Gjb5, Glb1l3, Gm10482, Gm16201, Gm19589, GM19831,
GM20193, GM20265, Gm20319, Gm2101, Gm3604, Gm3912, Gm4871, Gm6658, Gm8154, Gpr34, Gsdmc2, Gsta3, H2-T24, Hes7, Hhip, Hmx3, Hoatz, Htr5b, Il7, Inpp4b, Irs3, Itga2, Itgb4, Izumo1, Jdp2,
Kcnj1, Kcnn4, Khdc1a, Klhl8, Klra2, Krt25, Krtap14, Krtap19-9b, Krtap4-13, Krtdap, Lcn12, Lgals3, Lhcgr, Lhx2, Tbx1, LOC100505066, Lpo, Lrrc73, Lrrc75b, Ltb4r1, Ly6a, Lypd3, Lyzl4, Mab21l1, Map3k8,
Matn4, Mgam, Mlana, Mmp1b, Mndal, Mrgbp, Msln, Myl2, Mylpf, Myom3, Nap1l5, Ncmap, Nefm, Nkx6-1, Nlrp4f, Nobox, Nupr1, Nxf7, Odam, Olig3, P2rx3, Paupar, Pbsn, Pck2, Pfn4,
Pirb, Pla2g2e, Plekha6, Pou4f3, Ppp1r17, Pramel38, Prdm16os, Prex2, Prl, Prl2c2, Prl8a1, Prph, Prr29, Ptpn22, Pzp2, Qpct, Rbmy, Rusc2, S100a6, Samd9l, Serpina1f, Serpina3m, Serpina7, Serpinb1a, Serpinb1b,
Serpine1, Serpinf1, Slamf9, Slc13a1, Slc15a3, Slc17a6, Slc44a3, Slc6a13, Slc6a14, Slc6a16, Slc7a11, Slfnlnc, Sned1, Spag6, Spta1, Spz1, Syt16, Tacstd2, Tdpoz1, Tex29, Tfap2e, Tlr8, Tmem151a, Tmem53, Tmigd1,
Tmprss15, Tnfrsf18, Tnnt3, Toporsl, Trav6-3, Trf, Trib3, Trim43a, Triml1, Tspan32, Tsx, Ttc29, Twist2, Txk, Ubqln3, Unc45b, Ush1c, Vgf, Vmn2r97, Wfdc18, Zer1

Down-regulated or lower (279):
1110004M10Rik, 1300014J16Rik, 130004C03, 1500002F19Rik, 1700023A20Rik, 1700028N14Rik, 1700031F10Rik, 1700034P13Rik, 1700066D14Rik, 1700092E19Rik, 1700093C20Rik, 1700104B16Rik, 1810006J02Rik, 1810021B22Rik, 2210011K15Rik, 2310005E17Rik, 2810429I04Rik, 2810433D01Rik, 2900012M01Rik, 2900027M19Rik, 3300002P13Rik, 3830408D07Rik, 4732440D04Rik, 4921508M14Rik, 4921522P10Rik,
4930402F11Rik, 4930402K13Rik, 4930434J06Rik, 4930453O03Rik, 4930519H02Rik, 4930529C04Rik, 4930534H18Rik, 4930542C16Rik, 4930549O18Rik, 4930552N02Rik, 4930562A09Rik, 4930563J15Rik, 4930565D16Rik, 4930568G15Rik, 4930579D07Rik, 4930579H20Rik, 4930588J15Rik, 4930592C13Rik, 4932414N04Rik, 4933408K01Rik, 4933409L14Rik, 4933411G06Rik, 4933424G06Rik, 4933430L12Rik, 4933434M16Rik,
4933434P08Rik, 4933440J02Rik, 5330439B14Rik, 5430402P08Rik, 5430421N21RIK, 5730492I20RIK, 5830477G23Rik, 6720468P15Rik, 9130015G15Rik, 9230102K24Rik, 9230110F11Rik, 9230112D13Rik, 9330154F10Rik, 9430019C24Rik, 9430052A13Rik, 9430081I23Rik, 9530067L11Rik, A430010J10Rik, A830039N20Rik, A930012N16Rik, AA407111, AA407331, AA763515, Abi3bp, Actl7a,
Adam34, Adam6a, Adcy8, Adgrf4, Adh6a, Afap1, Ago4, Agtr1b, AI315376, AI790276, Aknad1, Akr1c14, Amy1, Ang3, Ankrd31, Astx5, AU014876, AU015438, AU015449, AU015558, AU019754, AU020147, AU021720, AU021760, AU022436,
AU022793, AU043392, AU045717, AY512938, AY702102, B230209E15Rik, B930012P20Rik, BB045044, BC053393, Bend7, C030041B07Rik, C1qtnf3, C430002N11Rik, C430049A07Rik, C76434, C76938, C77097, C79329, C80279, C87033, C87490, C8a, Cacna1f, Cbr2, Ccdc33,
Cd244a, Cdh11, Cfap47, Chrna1, Cidec, Cldn34b2, Clec1b, Cst12, Cst13, Cyp3a44, D10Ertd494e, D130062J21Rik, D14Ertd611e, D4Ertd510e, D5Ertd505e, D5Ertd560e, D630033A02Rik, D730001G18RIK, D7Ertd443e, D7Ertd59e, D7Ertd783e, Defb4, Defb41, E030042O20Rik, E230013L22Rik,
Efcab9, Enam, Etos1, F11, F2rl3, F630007L15Rik, F9, Fgf12, Fgf2os, Flg, Frat1, Frmpd2, Gad1, Gimap8, Gjb1, Gm11190, Gm12072, Gm13075, Gm13187, Gm15122, GM16707, GM20245, Gm3916, Gm3924, Gm4988,
Gm5485, Gm568, GM7844, Gpr22, Gsc, Gsto2, Gtf2a1l, Hba-a1, Hoxaas2, Hyal3, Ica1l, Ifna1, Il22, Jhy, Kif9, Klk7, Klrk1, Krt24, Krt6b, Krt76, Krtap31-1, Krtap4-2, Krtap4-6, Large1, Lce1f,
Lce1g, Lexis1, Lhb, LOC100503215, LOC102634580, LOC433053, LOC548102, Lrp8os1, Lrrc7, Mcpt4, Meiob, Mettl4-ps1, Mgl2, N4bp2l2, Naip2, Neu3, Nudt16l2, Oas1b, Obox1, Or52n4, Or6a2, Orm3, Otop3, Paqr6, Pate5,
Pate6, Pcdhb1, Pcdhb17, Pcdhb8, Pla2r1, Plaat5, Potefam1, Pou1f1, Pou5f2, Ppp1r1b, Ppp3r2, Prl7c1, Prr16, Prr30, Prss21, Prss27, Prss59, Rapsn, Rnase1, Rnf122, Rpl31-ps1, Saxo1, Scp2d1, Serpini2, Sgcb,
Slc17a1, Slc2a12, Slc6a18, Slco1a4, Slitrk2, Smad9, Smc1b, Spaca4, Spanxn4, Speer4f1, Speer6-ps1, Spink8, Srst, Sun3, Sval1, Tmem150cos, Tmem45a2, Tmem67, Tmprss3, Trat1, Trav17, Trgv1, Trim33, Ube2d2b, Uchl4,
Usp26, Vmn1r51, Vwc2l, Zpbp2
